Organism: Homo sapiens
Source: Enrichr library RNAseq Automatic GEO Signatures Human
Set type: genes differentially expressed between conditions of a GEO RNA-seq study

Up-regulated or higher (250):
ARL8B, H1-0, NECTIN4, PLCL2, MTRNR2L8, ALPK3, EIF5A2, PPP1R15A, HSPH1, ZNF432, ZNF654, TPPP, TRA2A, CBX6, WAPL, CPEB4, FEM1C, MAP3K12, NKX3-1, UBASH3B, ECM1, VTI1A, EIF5, IGF2BP2, CASZ1,
UPP1, MICB, CSNK1G1, IGF2BP1, TRIM26, ZNF28, POLH, SERPINH1, EAF1, DUSP5, PKD1, FAM168A, NOL4L, ASCC3, NT5E, TNFRSF10D, MTRNR2L12, RP11-29H23.5, CHD7, ZC3HAV1, AMOTL1, SLC9A3, HSPA5, TRMT10C, ARHGAP5,
EPHA2, DHDDS, CCDC93, ASB6, ZNF267, SEPTIN3, AFF4, ADGRB2, INKA2, RBM38, CBX5, ERRFI1, RPS27L, STRIP2, DNAJA4, PLK2, MDM2, RNMT, AKAP12, CDIP1, DLG4, GABRE, MIMS1, JMJD6, MAFG,
CSF1, RRM2B, SULF2, HSP90AA1, HLA-K, STC2, ZNF761, ADPRHL1, RIT1, ARL5B, CDCP1, PLCG2, POLR2A, ZNF622, ZNF767P, ZBTB21, ULBP1, RNF168, ZNF92, DNHD1, ZNF791, EFNB2, ZNF292, ENO3, ZNF789,
PEA15, AKAP17A, B3GNT5, ITGA5, IER5, SERPINE1, TCHH, OTUD7B, ZNF529, BTG3, INHBB, TRIM38, ZBTB34, ZFAND3, CRCP, PCF11, ISY1-RAB43, UBC, ANKRD33B, HSPA1B, ZNF441, CDKN1A, PRDM2, VDR, JUN,
SUSD6, TOP3A, OTUD3, ZNF430, HYCC2, BAG3, MAP4K4, R3HCC1L, CHD2, SENP5, PKD1P6, ARHGAP30, SRSF7, ZNF468, STOM, CYFIP2, CDC25A, DNAJB1, MYO9B, HLA-V, MAFF, MTRF1L, ZNF841, SH3BP2, C1QL1,
NTN1, MCL1, PEAK1, UVRAG, KLHL15, BTG2, PMAIP1, NLRP1, RPL32P3, ITPRIP, KITLG, TP73, RASEF, FAM53C, BP-21264C1.1, UAP1L1, CSTF3, SCAF4, AEN, BRPF1, RHOB, ZBTB43, DHRS2, PLXNA2, CCDC9,
FBXW10, HSPA1A, SAMD8, RBAK, ABHD4, REV3L, ITPR3, EPM2AIP1, RHOBTB2, DNAJB4, PHLDA3, RLF, ZMAT3, PDRG1, TSPYL2, TMEM200B, AC011043.1, GBA1, NDRG1, CPM, KRT18P17, PKD1P1, IGFBP3, TIGAR, PPM1D,
SLC6A17, ZNF525, CHORDC1, ATP13A3, PER3, VMP1, UQCC1, RP1-152L7.5, SNAPC1, EPG5, ASH1L, TRA2B, MELTF, ARRDC3, AP000769.1, SAT1, ADM, FAS, HMOX1, ZNF117, STX16, HIC2, FOSL1, KHDC4, ZNF107,
PRPF38A, B3GNT9, SNX8, SEPTIN5, FAM111B, DNAJC3, SMURF1, ZNF121, USP49, VPS37B, ZNF79, NOTCH1, DGKH, GXYLT1, KDM6A, EML4, GATA2, E2F7, GDF15, GADD45A, PLEKHB2, SARM1, FBXO22, ATF3, LHX2

Down-regulated or lower (250):
ACAT1, ACTB, ACTR1B, ADI1, AIMP2, AKR1A1, AKR1C2, AKR1C3, ALDH7A1, ALPP, ANP32B, ANXA2, ANXA7, ANXA8, APEX1, AQP3, ARHGAP18, ARL6IP1, ASNS, ASS1, ATL3, ATP1B1, ATP5F1A, ATP5MC2, AURKA,
AVPI1, BIRC5, BRD8, BUB1B, C4BPB, CAD, CALM2, CARD10, CBX3, CCN5, CCNB1, CCNB2, CCT5, CD24, CD55, CDC20, CDK4, CH507-42P11.8, CKAP5, CKS2, CLNS1A, CLTCL1, CNPY2, COPS7A, COX7C,
CPNE1, CPS1, CRTAP, CSE1L, DAB2, DBI, DDX18, DDX54, DEPDC7, DPAGT1, DUT, DYNC2I2, EEF1A1, EHMT2, EIF2S2, EIF3L, EIF4B, EMP3, ENSA, ERGIC1, ESD, EXOSC10, FADS1, FDFT1, FKBP10,
FKBP8, FSTL1, G3BP1, GDA, GNG11, GTF3A, GTPBP6, H2AC6, HAUS4, HDGF, HINT1, HMBS, HNRNPA1, HNRNPK, HNRNPL, HNRNPR, IARS2, IFRD2, IMPDH2, INTS10, IPO4, JUP, KIF20A, KIF22, KIF23,
KIF2C, KIF4A, KIFC3, KPNA2, KRT8, L1CAM, LPL, LRRC75A, LTA4H, LTAP1, MAGED2, MARCKS, MARVELD1, MCAM, MCF2L, MCM5, MCM6, METTL9, MMS19, MPST, MRPL24, MRPL51, MRPS27, MTARC1, MTHFD1,
MTHFD2, MYC, NACA, NCAPD2, NCAPH, NCOA5, NCSTN, NDUFS2, NDUFS5, NEK2, NHP2, NIPSNAP2, NME2, NONO, NOP53, NPM1, NPM3, NUCKS1, OLR1, PABPC1, PABPC4, PAICS, PAIP1, PARK7, PCID2,
PCK2, PCSK9, PEBP1, PERP, PGD, PHB1, PHGDH, PINK1, PLK1, PODXL2, POLD2, PON2, PPA1, PPIA, PRDX1, PRMT5, PRSS21, PRSS23, PSAT1, PSMA4, PSMD4, PSPH, PTDSS1, PTPMT1, QARS,
RAB14, RACGAP1, RAN, RCCD1, RCN2, RNF182, RNPEP, RPL22, RPL23A, RPL29, RPL31, RPL34, RPL35A, RPL39, RPL41, RPL7A, RPLP0, RPLP1, RPS11, RPS14, RPS25, RPS27, RPS29, RPS3, RPS8,
RPSA, RUVBL1, S100A4, S100A6, SCCPDH, SF3B2, SHMT2, SLC25A3, SLC35E2B, SLC6A9, SMARCB1, SMARCE1, SMC1A, SMOC1, SOX4, SPAG5, SPCS1, SPDL1, SREBF1, STAT5A, STMN1, SURF1, TAX1BP3, TFRC, TGFBR1,
TIMELESS, TIMMDC1, TM4SF1, TMEM109, TMEM250, TOMM20, TOMM7, TPT1, TRAP1, TRIM29, TRIP13, TUBA1C, TUBB, TXNIP, UBA1, UBE2C, UFC1, ULK1, UNG, VARS1, VDAC3, VWA5A, WARS1, WDR13, XPOT

Gene list: Gas1 Modular Kat2A Specify GSE63764 1
Study: GSE63764
